# Duchenne muscular dystrophy (DMD) C0013264 mouse GSE1026 sample 72

Organism: Mus musculus
Source: Enrichr library Disease Perturbations from GEO
Set type: genes differentially expressed in disease samples or models against controls
Resource: http://www.ncbi.nlm.nih.gov/geo/

Up-regulated or higher (313):
2310061I04Rik, Abracl, Acta2, Actg1, Actr3, Akr1b8, Alas2, Amot, Ankrd1, Ankrd10, Ankrd2, Anxa1, Anxa2, Anxa4, Anxa5, Apoe, Arhgdia, Arl6ip5, Arpc2, Arpc4, Atp1b3, Atp2a1, Atp5f1a, Atp5mk, Atp5pf,
Atp5po, Atp6v0b, Basp1, Bex1, Bgn, Bpgm, Btf3, Btg2, C1qa, C1qb, C1qc, C1qtnf3, C3, C3ar1, C4a, Calm1, Casq1, Cav3, Ccl2, Ccl21a, Ccl9, Ccr2, Cd14, Cd52, Cd53,
Cd63, Cd74, Cdkn1a, Cdkn1c, Cebpb, Cebpd, Cfl1, Chd4, Chpf, Chrna1, Chrng, Ckb, Clic1, Clic4, Clptm1, Col1a1, Col1a2, Col3a1, Col5a2, Col6a3, Col8a1, Comt, Cox17, Cox6a1, Cox6a2,
Cstb, Ctsb, Ctsd, Ctsh, Ctsl, Ctss, Ctsz, Cyba, Dcaf12, Dcn, Ddb1, Des, Dhrs1, Dhrs7, Dlk1, Dmpk, Dusp1, Dynll1, Eef1a2, Eid1, Eln, Emp1, Eno1b, Errfi1, Esd,
Fabp3, Flot1, Fos, Fscn1, Fth1, Ftl1-ps2, Fxyd5, Gabarap, Gapdh, Gm10221, Gm10845, Gm11353, Gm11847, Gm15772, Gm6570, Gnai2, Gnas, Gng5, Gpr12, Gpx3, Gpx4, Grina, Gys1, H19, H2-Aa,
H2-Ab1, H2-D1, H2-Eb1, H2-K1, H2-Q7, H2ac6, Hif1a, Hsp90aa1, Hsp90b1, Hspa5, Hspb8, Hspd1, Hspg2, Ifi211, Ifi27, Ifitm3, Igf2, Igkv6-23, Itgb1, Bri3, Lamp1, Lamp2, Laptm5, Ldha, Lgals1,
Lgals3, Lgmn, Lilrb4b, Lmna, LOC674800, Lrg1, Lsp1, Lst1, Lum, Lyz2, Map1lc3a, Mapk6, Med22, Mef2c, Meg3, Mgp, Mir686, Mknk2, Mmp12, Mpc2, Mpeg1, Mrpl30, Mrpl52, Msn, Msrb1,
Mt1, Mt2, Mtch1, Mthfs, Myadm, Myh3, Myl1, Myl12b, Myl4, Myod1, Myog, Mypop, Naca, Ndufs3, Ndufs5, Nek7, Npc2, Nucleolin, Nutf2, Oaz1-ps, Ociad1, Pabpc1, Paip2, Pcbp2, Pcid2,
Pdia3, Peg3, Pgam1, Phb2, Phlda3, Pisd, Plac8, Plp2, Plpp1, Pnp, Pnpla2, Postn, Ppia, Ppp1r14b, Prmt1, Psma3, Ptma, Ptms, Ptp4a1, Rab5if, Rack1, Ran, Rapsn, Rbbp7, Rcan1,
Rela, Rhob, Rpl10, Rpl10a, Rpl13, Rpl18, Rpl19, Rpl21, Rpl22l1, Rpl27a, Rpl28, Rpl3, Rpl37, Rpl37a, Rpl6, Rpl7, Rpl7a, Rpl8, Rplp0, Rplp1, Rps10, Rps11, Rps15a, Rps16-ps2, Rps18-ps6,
Rps19, Rps2, Rps23, Rps24, Rps3a1, Rps5, Rps6, Rps7, Rpsa-ps10, Rrad, S100a11, S100a4, S100a6, Saa3, Sat1, Sdhd, Septin7, Septin9, Serinc3, Serp1, Serpina3n, Serpinb6a, Serpinf1, Serpinh1, Sgk1,
Spp1, Shisa5, Sparc, Sypl1, Tagln2, Thbs1, Timp1, Tmem176a, Tmem176b, Tmem37, Tmsb10, Tmsb4x, Tnnc1, Tnni1, Tnnt2, Tpi1, Tpt1, Tsc22d4, Tspo, Tuba1a, Tuba1b, Tuba1c, Tuba3b, Tubb2a, Tubb3,
Tubb5, Tubb6, Txn1, Txn2, Tyrobp, Ubb, Ubc, Uck2, Vasp, Vcp, Wdr83os, Wsb2, Xirp1

Down-regulated or lower (287):
Abcc9, Acaa2, Acadm, Ache, Acot13, Acsl1, Acta1, Actn3, Acyp2, Adcy2, Adipoq, Adk, Adsl, Adss1, Ahnak, Aimp2, Ak1, Akr1a1, Alb, Anapc5, Angptl2, Ank, Ank1, Apoa1, Aqp1,
Aqp4, Art1, Art3, Atl2, Atox1, Atp5f1e, Atp5mj, Atp6v0e2, B2m, BC004004, Bckdk, Bglap2, Bloc1s1, Bnip3, Bzw2, Ca14, Ca3, Cacna1s, Cacng1, Camp, Capza2, Cavin1, Ccng1, Cd59a, Cd81,
Cd9, Cfd, Chchd10, Cirbp, Ckm, Clip1, Cmbl, Cops6, Coq9, Cox5b, Cox6c, Cox7a1, Cox7c, Cox8b, Cpe, Cpt2, Ctnnb1, Cyc1, Cystm1, Ddc, Dnaaf10, Dock9, Dynlt1a, Ech1, Echs1,
Eci1, Egln1, Eif1, Eif3j1, Elob, Eno3, Entpd4, Erdr1x, Fbp2, Fem1a, Fh1, Fhl1, Fmc1, Fmod, Fstl1, Fxyd1, Gatd3a, Gja1, Gm7367, Gpam, Gpd1, Gsn, Gstk1, Gstz1, H1f0,
H1f2, H2bc4, H3c14, Hadh, Hadhb, Hba-a1, Hba-a2, Hbb-b1, Hbb-b2, Hcfc1r1, Higd2a, Hint1, Hrc, Hsbp1, Hypk, Idh3a, Igfbp6, Isca2, Ivd, Kcne5, Ldb3, Lmo7, Lpin1, Ltbp4, Ly6a,
Maf1, Maged2, Map7d1, Mapkapk2, Marcks, Mfn1, Mgst1, Micos10, Mlf1, Mprip, Mrpl23, Mrpl51, Mrps21, Mrps28, Mstn, Mtch2, Mup3, Mup4, Mup5, Mup7, Mxd4, Myh4, Myh7, Myh8, Myl2,
Myl3, Napa, Ndn, Ndrg2, Ndufa11, Ndufa13, Ndufa8, Ndufa9, Ndufab1, Ndufb10, Ndufb3, Ndufb5, Ndufb6, Ndufc1, Ndufs1, Ndufs6, Ndufv3, Nipsnap2, Nnt, Nrap, Nrep, Nudt3, Nudt4, Oaz2, Oxct1,
Padi2, Park7, Pcyox1, Pdcd5, Pdha1, Pdhb, Pdk4, Pdlim1, Pfkm, Pgk1, Pgm2, Phkg1, Phpt1, Phtf2, Phyh, Pkia, Plac9, Plin4, Polr2k, Prdx3, Prepl, Mbp, Prkar1a, Prnp, Psma2,
Psma6, Psmc2, Ptov1, Ptp4a3, Pvalb, Pxmp2, Pmp22, Qdpr, Rac1, Raf1, Ramp1, Rarres2, Rbm38, Rflnb, Rhou, Rmnd5a, Rnf10, Rnf11, Romo1, Rpl27a-ps4, Rpl36, Rpl41, Rps6ka2, Rtn2, Rtn4, S100a8,
Sar1b, Scd1, Scd2, Schip1, Scn1b, Sdhb, Sem1, Serpina1a, Serpina1b, Serpina1c, Serpina1e, Sesn1, Sgca, Sh3bgr, Slc25a11, Mup1, Slc25a20, Slc2a4, Slc37a4, Smdt1, Smim20, Snrpd2, Sod1, Spop, Sqstm1,
Srpra, Sspn, Ssr3, Stbd1, Stom, Sucla2, Sun2, Tab2, Tcea3, Me1, Tef, Timm23, Timp3, Tle5, Tmed4, Tmem119, Tnxb, Tpd52l1, Trp53inp2, Tspan7, Tspan9, Txnip, Ubac1, Ube2b, Uqcc1,
Uqcc2, Uqcr10, Uqcrb, Uqcrc1, Uqcrc2, Uqcrq, Usp2, Vamp5, Vdac3, Zbtb16, Zfand5

Study: GSE1026
